# UNC2881

Organism: Homo sapiens
Source: Harmonizome dataset DeepCoverMOA Drug Mechanisms of Action
Set type: drug perturbation
Association: gene-small molecule associations by differential expression of gene following small molecule perturbation
Measurement: protein expression by mass spectrometry

High expression (99):
KMT2B, KMT2C, CLK1, FICD, ICAM5, CREB3L2, DNAJB9, CENATAC, APOB, AXIN2, DIPK1B, TTLL4, ZNF174, MSX1, FBXL6, NR4A2, CLK4, MTG2, NR4A1, AREG, ABHD2, CD63, PCSK9, CYP51A1, SEC24D,
DHRS2, FKBP14, TSPAN3, POLR1D, PPP2R3C, SIRT7, TMEM128, KSR2, RHOD, ZNF503, COASY, F5, CDCA5, TBX3, CHKB, YJU2B, FBXL8, LDLR, DGCR2, NAXD, NGRN, CCNT2, GSKIP, MAP4, CLK3,
KIAA0513, MIB2, TTC17, CDC37, CCND3, CRY2, GCNT1, IKBIP, PWWP2B, TACC3, GDF15, KAT8, FBXW5, CDK9, FDXR, ZRSR2, SRA1, SLC30A1, UPF3A, RBM4, ISYNA1, BCL2L12, JAG1, TNKS2, SPPL2B,
NDOR1, ZKSCAN1, NMRK1, IER2, TRAM2, ADAT3, GPATCH3, PDE7A, SYTL1, TMEM64, PDE9A, SLC25A44, DDB2, MESD, TNPO2, SQLE, RELB, ZBTB17, IFITM3, PLA2G15, MDM2, TNFRSF1A, CLCN2, RNF149

Low expression (100):
COL11A1, MAFF, MT2A, SERPINE1, BCAM, PEX19, IFIT3, SLC16A6, ATF6B, TRAK2, TNS4, GRB7, ADGRF1, AKAP12, FZD3, HAS3, CELSR2, LRP10, WNT16, ZRANB1, DUSP6, HLA-F, PNPLA2, NR1D1, SORL1,
SMAD3, NEBL, BSDC1, NES, PPP1R3D, TGOLN2, TMEM59, TIMP2, ADIPOR1, YPEL5, PHLPP1, WDR54, CALCOCO1, ZKSCAN4, ZNF776, IQGAP3, VSIR, IFT80, ZNF552, GPRC5A, CASP4, LMTK2, PBXIP1, ZNF142, PLOD2,
ALDH3B1, FURIN, MLPH, RBM47, FZD2, LRIG3, SORT1, AZI2, RALGPS2, FOSL1, RBMS1, SP100, RRM2, SRGAP3, NBR1, PDCD4, FBXO33, DUSP5, MAP4K4, MT1E, ESAM, ITM2C, FOSB, PAIP2, GJB3,
CCPG1, LTBP1, TNS2, RNF115, USP53, HNRNPA1, CADPS, KIAA0586, NOS1AP, SEC14L1, CCDC186, MNT, DNAH9, ATXN3, TIAM1, ATXN7L3B, DHRS3, RB1CC1, ZNF888, RHOBTB3, OASL, TMC4, CEP97, EXO1, SAMD9

Link: https://pubchem.ncbi.nlm.nih.gov/compound/71721525
